Gene set: CPC006 U937 6H-tg101348-11.1
Species: Homo sapiens
Database: Enrichr library LINCS L1000 Chem Pert
Set type: genes differentially expressed after treatment with a drug or compound
Resource: https://clue.io/

Up-regulated or higher (118):
- COX7C (cytochrome c oxidase subunit 7C)
- COPZ2 (coat protein complex I subunit zeta 2)
- NOX1 (NADPH oxidase 1)
- ADCYAP1 (adenylate cyclase activating polypeptide 1)
- CMTM6 (CKLF like MARVEL transmembrane domain containing 6)
- TAF1A (TATA-box binding protein associated factor, RNA polymerase I subunit A)
- BTD (biotinidase)
- ZXDB (zinc finger X-linked duplicated B)
- TRIM13 (tripartite motif containing 13)
- IDH3A (isocitrate dehydrogenase (NAD(+)) 3 catalytic subunit alpha)
- C1orf116 (chromosome 1 open reading frame 116)
- AURKA (aurora kinase A)
- ADAM17 (ADAM metallopeptidase domain 17)
- ZSCAN5A (zinc finger and SCAN domain containing 5A)
- CAPN10 (calpain 10)
- C6orf62 (chromosome 6 open reading frame 62)
- ST3GAL6 (ST3 beta-galactoside alpha-2,3-sialyltransferase 6)
- ANXA2P2 (annexin A2 pseudogene 2)
- ZWILCH (zwilch kinetochore protein)
- ITGB3 (integrin subunit beta 3)
- PNLIPRP2 (pancreatic lipase related protein 2 (gene/pseudogene))
- TBC1D1 (TBC1 domain family member 1)
- WASHC3 (WASH complex subunit 3)
- COPZ1 (coat protein complex I subunit zeta 1)
- ALDH7A1 (aldehyde dehydrogenase 7 family member A1)
- DSG2 (desmoglein 2)
- ODR4 (odr-4 GPCR localization factor homolog)
- INKA2 (inka box actin regulator 2)
- ADAP1 (ArfGAP with dual PH domains 1)
- P4HA2 (prolyl 4-hydroxylase subunit alpha 2)
- ANKRD26 (ankyrin repeat domain 26)
- CPA2 (carboxypeptidase A2)
- LAMP2 (lysosome associated membrane protein 2)
- EPS8 (EGFR pathway substrate 8, signaling adaptor)
- ANXA2P1 (annexin A2 pseudogene 1)
- MAP7D1 (MAP7 domain containing 1)
- RFC5 (replication factor C subunit 5)
- ABR (ABR activator of RhoGEF and GTPase)
- WFDC8 (WAP four-disulfide core domain 8)
- XK (X-linked Kx blood group antigen, Kell and VPS13A binding protein)
- RBCK1 (RANBP2-type and C3HC4-type zinc finger containing 1)
- CLEC4A (C-type lectin domain family 4 member A)
- IMPDH1 (inosine monophosphate dehydrogenase 1)
- ABCA6 (ATP binding cassette subfamily A member 6)
- NAP1L1 (nucleosome assembly protein 1 like 1)
- VWA7 (von Willebrand factor A domain containing 7)
- BCL7C (BAF chromatin remodeling complex subunit BCL7C)
- ARL4C (ARF like GTPase 4C)
- CGA (glycoprotein hormones, alpha polypeptide)
- CEMIP2 (cell migration inducing hyaluronidase 2)
- HNRNPA3 (heterogeneous nuclear ribonucleoprotein A3)
- C1QB (complement C1q B chain)
- ENPP1 (ectonucleotide pyrophosphatase/phosphodiesterase 1)
- PMP22 (peripheral myelin protein 22)
- ZSWIM1 (zinc finger SWIM-type containing 1)
- CA12 (carbonic anhydrase 12)
- BCKDHB (branched chain keto acid dehydrogenase E1 subunit beta)
- PUF60 (poly(U) binding splicing factor 60)
- NSUN7 (NOP2/Sun RNA methyltransferase family member 7)
- H2AC11 (H2A clustered histone 11)
- HLA-DRA (major histocompatibility complex, class II, DR alpha)
- CCKBR (cholecystokinin B receptor)
- PMPCA (peptidase, mitochondrial processing subunit alpha)
- ADH5 (alcohol dehydrogenase 5 (class III), chi polypeptide)
- MARS1 (methionyl-tRNA synthetase 1)
- RAB3GAP2 (RAB3 GTPase activating non-catalytic protein subunit 2)
- CREB1 (cAMP responsive element binding protein 1)
- BNIP3 (BCL2 interacting protein 3)
- NR2F6 (nuclear receptor subfamily 2 group F member 6)
- NOTCH1 (notch receptor 1)
- ANKRA2 (ankyrin repeat family A member 2)
- CEP104 (centrosomal protein 104)
- EI24 (EI24 autophagy associated transmembrane protein)
- TAF4 (TATA-box binding protein associated factor 4)
- LSM14A (LSM14A mRNA processing body assembly factor)
- ZXDC (ZXD family zinc finger C)
- ACAA2 (acetyl-CoA acyltransferase 2)
- CCKAR (cholecystokinin A receptor)
- ABCA5 (ATP binding cassette subfamily A member 5)
- APMAP (adipocyte plasma membrane associated protein)
- SZRD1 (SUZ RNA binding domain containing 1)
- MPZL1 (myelin protein zero like 1)
- KCNK1 (potassium two pore domain channel subfamily K member 1)
- CA3 (carbonic anhydrase 3)
- ARHGAP28 (Rho GTPase activating protein 28)
- ADRA1A (adrenoceptor alpha 1A)
- C1QA (complement C1q A chain)
- STUM (stum, mechanosensory transduction mediator homolog)
- ERLIN1 (ER lipid raft associated 1)
- CCND2 (cyclin D2)
- CEP76 (centrosomal protein 76)
- CDC14B (cell division cycle 14B)
- BATF (basic leucine zipper ATF-like transcription factor)
- TMEM230 (transmembrane protein 230)
- IL17RC (interleukin 17 receptor C)
- P2RY14 (purinergic receptor P2Y14)
- KCNK5 (potassium two pore domain channel subfamily K member 5)
- PKP3 (plakophilin 3)
- NAXD (NAD(P)HX dehydratase)
- EPS8L1 (EPS8 signaling adaptor L1)
- ZWINT (ZW10 interacting kinetochore protein)
- H2BC4 (H2B clustered histone 4)
- NR0B2 (nuclear receptor subfamily 0 group B member 2)
- RAD50 (RAD50 double strand break repair protein)
- CRBN (cereblon)
- DAPK1 (death associated protein kinase 1)
- KRIT1 (KRIT1 ankyrin repeat containing)
- CFH (complement factor H)
- NPBWR2 (neuropeptides B and W receptor 2)
- COPS7B (COP9 signalosome subunit 7B)
- GRIN1 (glutamate ionotropic receptor NMDA type subunit 1)
- RARB (retinoic acid receptor beta)
- GTF2H3 (general transcription factor IIH subunit 3)
- DCAF11 (DDB1 and CUL4 associated factor 11)
- ACO2 (aconitase 2)
- EPOR (erythropoietin receptor)
- SKP1 (S-phase kinase associated protein 1)
- ETV2 (ETS variant transcription factor 2)

Down-regulated or lower (96):
- XBP1 (X-box binding protein 1)
- IER3 (immediate early response 3)
- PIK3C3 (phosphatidylinositol 3-kinase catalytic subunit type 3)
- ATXN7L1 (ataxin 7 like 1)
- COBLL1 (cordon-bleu WH2 repeat protein like 1)
- SPEN (spen family transcriptional repressor)
- RIOX1 (ribosomal oxygenase 1)
- IDS (iduronate 2-sulfatase)
- KLHL21 (kelch like family member 21)
- BEX4 (brain expressed X-linked 4)
- RPA1 (replication protein A1)
- CDC42EP2 (CDC42 effector protein 2)
- CAD (carbamoyl-phosphate synthetase 2, aspartate transcarbamylase, and dihydroorotase)
- RFX5 (regulatory factor X5)
- ETF1 (eukaryotic translation termination factor 1)
- ARHGAP28 (Rho GTPase activating protein 28)
- CBS (cystathionine beta-synthase)
- SIKE1 (suppressor of IKBKE 1)
- BICD2 (BICD cargo adaptor 2)
- FAM13A (family with sequence similarity 13 member A)
- BNIP3 (BCL2 interacting protein 3)
- LPGAT1 (lysophosphatidylglycerol acyltransferase 1)
- OPLAH (5-oxoprolinase, ATP-hydrolysing)
- HTR3A (5-hydroxytryptamine receptor 3A)
- FGA (fibrinogen alpha chain)
- ARF1 (ARF GTPase 1)
- EPHX2 (epoxide hydrolase 2)
- SNX3 (sorting nexin 3)
- DPP6 (dipeptidyl peptidase like 6)
- CAST (calpastatin)
- ASF1B (anti-silencing function 1B histone chaperone)
- FEV (FEV transcription factor, ETS family member)
- FAM171A1 (family with sequence similarity 171 member A1)
- GATA1 (GATA binding protein 1)
- KNOP1 (lysine rich nucleolar protein 1)
- DSCC1 (DNA replication and sister chromatid cohesion 1)
- UBE3C (ubiquitin protein ligase E3C)
- GABRE (gamma-aminobutyric acid type A receptor subunit epsilon)
- GZMA (granzyme A)
- PLXNA1 (plexin A1)
- EML3 (EMAP like 3)
- EXTL3 (exostosin like glycosyltransferase 3)
- EPB41L2 (erythrocyte membrane protein band 4.1 like 2)
- SLC22A1 (solute carrier family 22 member 1)
- FBN1 (fibrillin 1)
- LHX1 (LIM homeobox 1)
- TNIP1 (TNFAIP3 interacting protein 1)
- ZMYM2 (zinc finger MYM-type containing 2)
- PODNL1 (podocan like 1)
- SMNDC1 (survival motor neuron domain containing 1)
- FUBP3 (far upstream element binding protein 3)
- DPY19L2P2 (DPY19L2 pseudogene 2)
- BCAN (brevican)
- SNTB2 (syntrophin beta 2)
- MRPL19 (mitochondrial ribosomal protein L19)
- CYP3A43 (cytochrome P450 family 3 subfamily A member 43)
- SPPL2B (signal peptide peptidase like 2B)
- AKR1C1 (aldo-keto reductase family 1 member C1)
- RGS10 (regulator of G protein signaling 10)
- DDX60 (DExD/H-box helicase 60)
- ERC2 (ELKS/RAB6-interacting/CAST family member 2)
- ABHD2 (abhydrolase domain containing 2, acylglycerol lipase)
- NQO2 (N-ribosyldihydronicotinamide:quinone dehydrogenase 2)
- PPP1R13L (protein phosphatase 1 regulatory subunit 13 like)
- SSTR3 (somatostatin receptor 3)
- KIF18B (kinesin family member 18B)
- AIP (AHR interacting HSP90 co-chaperone)
- DNPH1 (2'-deoxynucleoside 5'-phosphate N-hydrolase 1)
- PRR16 (proline rich 16)
- FAM50A (family with sequence similarity 50 member A)
- CD68 (CD68 molecule)
- ALX3 (ALX homeobox 3)
- CYLD (CYLD lysine 63 deubiquitinase)
- GABRA2 (gamma-aminobutyric acid type A receptor subunit alpha2)
- LOC100499177
- HNRNPM (heterogeneous nuclear ribonucleoprotein M)
- RBMS1 (RNA binding motif single stranded interacting protein 1)
- CABIN1 (calcineurin binding protein 1)
- CENPC (centromere protein C)
- CDK10 (cyclin dependent kinase 10)
- GATA3 (GATA binding protein 3)
- MACF1 (microtubule actin crosslinking factor 1)
- FKBP4 (FKBP prolyl isomerase 4)
- ECEL1 (endothelin converting enzyme like 1)
- NRAS (NRAS proto-oncogene, GTPase)
- CD24 (CD24 molecule)
- PLXDC1 (plexin domain containing 1)
- DOHH (deoxyhypusine hydroxylase)
- TMEM242 (transmembrane protein 242)
- IPO13 (importin 13)
- RPL18 (ribosomal protein L18)
- RBFOX1 (RNA binding fox-1 homolog 1)
- OTOF (otoferlin)
- PCM1 (pericentriolar material 1)
- SPINK2 (serine peptidase inhibitor Kazal type 2)
- DTNA (dystrobrevin alpha)
